# Mouse cerebellum 6 months vs 21 months GDS4153 aging:76

Organism: Mus musculus
Source: Enrichr library Aging Perturbations from GEO
Set type: genes differentially expressed between older and younger samples
Resource: http://www.ncbi.nlm.nih.gov/geo/

Up-regulated or higher (205):
1600014C23Rik, 1700016D18Rik, 2900002J02Rik, 3110021A11Rik, 4921506L19Rik, 4930455C13Rik, 4930549C15Rik, 4933436E23Rik, A930035E12RIK, Abca2, Acsf2, Acta1, Actc1dt, Actn3, Adam6b, Ago2, Ahdc1, Ahsp, AI413759, Alpk3, Anxa11, Aplp1, Arhgdia, Arl8a, Atg9a,
Atp1a3, Atp2a1, Azgp1, Bcl6, Bglap2, Bhlha15, C1qa, C1qb, C1qc, C3, C4b, Casq1, Cd68, Cdiptos, Cdkn1b, Cep170b, Cic, Ckm, Clec7a, Clip3, Cnnm1, Csdc2, Csf3r, Ctsd, Ctse,
Ctxn3, Cxcl13, Cyfip2, Dctn1, Dlgap3, Drd2, Dyrk1b, E130116L18Rik, Elf4, Epn1, F8a, Fam163b, Fam187b, Fbxw22, Gfap, Gm10034, Gm10293, Gm12108, Gm19719, GM19831, Gm6030, Gna11, Gpr137, Gpr84, Grifin,
Grm4, Guca2a, Has1, Hmga1b, Ifit3, Ifna9, Igh-VJ558, Igsf8, Inpp5j, Irs2, Itgb2, Jup, Kcnn3, Kctd6, Krtap3-1, Lce1b, Lce1h, Lce1i, Lce3b, Lgals2, Lpl, Ltbr, Mapk15, Mapre3, Maz,
Mertk, Mink1, Mlf2, Mmp17, Mpeg1, Mpp2, Mrtfa, Ms4a15, Mt2, Mt3, Mup7, Myh1, Myl1, Mylpf, Myo18a, Myo7b, Myot, Nell2, Ngp, Nudt3, Nwd1, Oxt, Padi2, Pdxp, Per1,
Pex14, Phyhip, Pip5k1c, Plin4, Podxl2, Poln, Polr2a, Proscos, Prr12, Psg23, Ptms, Ptprn, Tns1, Pym1, Rnf208, Rnu7, Rph3a, Rprml, Rusc2, Scaf1, Scn1b, Scrt2, Selenow, Sema6b, Septin1,
Septin5, Serpina1c, Sf3a2, Shank3, Shf, Ski, Slc17a7, Slc24a3, Slc25a23, Slc38a1, Slc7a5, Slpi, Smarcc2, Smtn, Snph, Sorbs3, Spaca9, Spdye4a, Speer4f1, Spen, Sprr2a1, Ssc4d, Ssc5d, Stac2, Syp,
Tas1r1, Tcl1b3, Tet3, Tex46, Tfe3, Tfeb, Tle5, Tmcc2, Tmem151a, Tnnc2, Tnnt3, Tob2, Trim32, Trim62, Tubb4a, Tyrobp, Ubald1, Ubl7, Upk1a, Vmn1r44, Wbp2, Wdr64, Wfdc15a, Wfdc17, Wnt16,
Zbtb16, Zfp385a, Zfp395, Zfp580, Zmiz2

Down-regulated or lower (395):
0710001D07Rik, 1500004A13Rik, 1500032P08Rik, 1700066M21Rik, 1700086O06Rik, 1810014B01Rik, 2310035P21Rik, 2310076G05Rik, 2510017J16Rik, 2610005L07Rik, 2610019N06Rik, 2610035F20Rik, 2900064B18Rik, 2900064F13Rik, 3110001I22RIK, 3110035C09Rik, 3632454L22Rik, 4632427E13Rik, 4732423E21Rik, 4732440D04Rik, 4930518I15Rik, 5430414B19Rik, 5530402H23Rik, 5730411F24Rik, 5730416O20RIK,
5730453C05Rik, 5830427D02RIK, 5930436O19Rik, 6430537I21Rik, 6530403G13Rik, 8030494B02RIK, 9030425P06Rik, 9030622M22Rik, 9330118A15Rik, 9330184L24Rik, 9430034N14Rik, 9430091E24Rik, 9630010G10Rik, A030007N12Rik, A130012E19Rik, A330076H08Rik, A330084C13Rik, A630072M18Rik, A930013F10Rik, A930035D04Rik, AA386476, AA409016, AA415038, AA914427, Aasdhppt,
Abcb7, Abi3bp, Abracl, Ackr3, Acsl4, Actl6a, Adamts18, Adamts20, AI450353, AI646383, Akr1c14, Alg13, Amy1, Ankrd34b, Ankrd37, Ano3, Ap1s3, Aptx, Arf2, Asb5, Ascl1, Asgr1, AU014972, AU019559, B130040O20Rik,
B230117O15Rik, B230214O09Rik, B430007K19RIK, B830007D08Rik, Bbs5, BC022960, C030013E06Rik, C130015C19, C230037L18Rik, C230076A16Rik, C76555, C77673, Caap1, Casp8ap2, Cbln1os, Cbln4, Ccdc117, Ccne2, Cd24a, Cdc23, Cdh1, Cenpl, Cep290, Cep295, Cep70,
Cerkl, Cfap300, Cfap96, Chchd7, Chsy1, Chuk, Cldn5, Clpx, Cnpy1, Col19a1, Cox7c, Crabp2, Crh, Cstad, Cstf3, Ctbs, Cth, Cxcr4, Cyp51, D030020J04Rik, D030041H20RIK, D11Ertd80e, D130084N16Rik, D230019N24Rik, D4Ertd298e,
D530037H12Rik, D9Ertd256e, Dancr, Dbt, Depdc7, Dimt1, Dleu7, Dlg4, Dnajc24, Dse, Dusp1, Ehbp1l1, Eif2s3y, Enkur, Eno1, Enpep, Eri2, Etfrf1, Fam135a, Fam177a, Fbxo30, Filip1l, Fnbp4, Fnip1, Folh1,
Fos, Fubp3, Gadd45a, Gca, Gipc2, Gm10482, Gm10699, Gm11266, Gm16794, Gm17748, GM19586, Gm1976, GM19858, GM20245, Gm20274, Gm2223, Gm3556, Gm4415, Gm6297, Gm6860, GM7111, Gm7536, Gmpr2, Gnl2, Gorab,
Gpr158, Gprin3, Gpx8, Guf1, H2ac19, H2ac23, H2ac25, H2bc21, H3c15, H4c2, Hars2, Haus6, Hbs1l, Hmgcs2, Hs3st5, Hypk, Ica1l, Idi1, Ier2, Il22, Ints10, Ints2, Isg20l2, Junb, Katna1,
Kazald1, Kbtbd8, Kctd12b, Kctd4, Kdm1b, Klf10, Lamp5, Lin54, Lin7c, LOC100502705, LOC100503146, LOC100505066, LOC100505067, LOC100505087, LOC100505161, LOC552906, LOC553090, Lrif1, Ltbp3, Lum, Magef1, Map10, Matn2, Mcm4, Medag,
Mei4, Mir124-2hg, Mir22hg, Mis18a, Mkrn3, Atr, Moxd1, Mrs2, Mterf4, Mtrf1l, Neurod6, Nfil3, Ninl, Nit2, Nkrf, Npas4, Nr4a1, Nr4a2, Nt5dc1, Ntf3, Ofd1, Ogn, Pacrgl, Pax6os1, Pcdh8,
Pcdhb21, Pcdhb22, Pde12, Pdss1, Pgap1, Phlda1, Phldb2, Piga, Pla2g4a, Plaat1, Plscr2, Ccn3, Pnn, Poglut2, Ppil6, Ppip5k2, Ppp1r14c, Ppp1r3c, Ppwd1, Prkaa1, Prorsd1, Prox1, Prpf39, Psmd10, Pwwp3b,
Rassf9, Rbm12b1, Rbm3, Reps2, Rfc3, Rgs2, Rlig1, Rnd3, Rnf138, Rnpc3, Rpgr, Rsph10b, Rsrp1, Serinc5, Serpind1, Sertad4, Siah1b, Silc1, Skp2, Slc16a6, Slc17a6, Slc18a2, Slc25a16, Slc25a24, Slc33a2,
Slc38a5, Slc39a2, Slc40a1, Slc47a1, Slc5a1, Smarca1, Smc2os, Smim45, Snap23, Snhg1, Snord47, Snord89, Sox2ot, Sp3, Spin4, Spx, Srsf10, Srsf12, St6gal2, Strap, Swsap1, Sycp3, Syt16, Taf1d, Taf5,
Taf7, Tafa2, Tasp1, Tcra, Tes3-ps, Tesk2, Tfrc, Tgds, Thbd, Thoc1, Timm9, Tmem255a, Tmt1a3, Top2b, Tox3, Trhde, Trim59, Trpc1, Tstd2, Tubb2a-ps2, Twf1, Ube2t, Ugt8a, Vegfc, Vstm4,
Wdr3, Wif1, Zcchc10, Zdhhc20, Zfand1, Zfand4, Zfp1006, Zfp11, Zfp141, Zfp160, Zfp207, Zfp317, Zfp354a, Zfp354b, Zfp37, Zfp40, Zfp418, Zfp438, Zfp449, Zfp472, Zfp51, Zfp518a, Zfp58, Zfp606, Zfp626,
Zfp658, Zfp7, Zfp748, Zfp758, Zfp811, Zfp830, Zfp85, Zfp867, Zfp869, Zfp930, Zfp935, Zfp97, Zfp975, Zfp983, Zfyve16, Zmat1, Zscan21, Zscan29, Zswim6, Zwilch

Study: GDS4153
